practolol
Homo sapiens, DSigDB

Evidence: expression signature from Connectivity Map microarrays

Up in HL60 cells (1):
LINC00273

Down in PC3 cells (11):
- CNOT8 (CCR4-NOT transcription complex subunit 8)
- PRP4K (pre-mRNA processing factor kinase PRP4K)
- TRMT2B (tRNA methyltransferase 2B)
- PSEN1 (presenilin 1)
- ADAT1 (adenosine deaminase tRNA specific 1)
- ATP6V1A (ATPase H+ transporting V1 subunit A)
- FZD8 (frizzled class receptor 8)
- MET (MET proto-oncogene, receptor tyrosine kinase)
- WDR1 (WD repeat domain 1)
- CTBP1 (C-terminal binding protein 1)
- MRPS12 (mitochondrial ribosomal protein S12)
